Organism: Homo sapiens
Source: Enrichr library HDSigDB Human 2021
Set type: gene signatures collected for Huntington's disease research
Resource: https://www.hdinhd.org/

Genes (31):
ALDOC ARHGEF33 CCT2 CTTN DNM1L DOCK3 DOCK4 EEF1G FUBP3 GNA11 GNG2 GPATCH8 HSPA1A HSPA1B IRF2BPL KHSRP MPP2 NID1 OTUB1 PDIA4 PLLP PPME1 PPP4R4 PTMA RACK1
RNF113A RTN1 SRP68 SUGT1 UBE2D2 UBE2D3

Gene set: Insoluble Proteins Enriched In Hippocampus Of 5 Wk R6/2 Mice Vs WT PMID29166617
Study: PMID:29166617
